Oxytetracycline-1500 mg/kg in Water-Rat-Liver-1d
Rattus norvegicus, Enrichr library DrugMatrix

Set type: genes differentially expressed in rat or human cells and tissues after a compound
Resource: https://ntp.niehs.nih.gov/drugmatrix/

Up-regulated or higher (307):
Aadac, Abhd2, Abtb1, Acadl, Acadm, Acads, Acadvl, Acly, Acox2, Acsl4, Acss2, Actl6a, Ahcy, Aif1, Akr1c14, Alad, Alb, Aldh3a2, Amacr, Ammecr1l, Anxa1, Aox1, Apcs, Apoa5, Apoc1,
Apoe, Arhgap21, Arhgef3, Asgr1, Asgr2, Tat, Atp1b1, Atp5mc2, Atp6v0b, Azgp1, Baat, Babam2, Baz1a, Bola1, Bri3, Btf3, C1qa, C1qc, C4bpa, C5h1orf210, C9h2orf69, Ccdc126, Ccl5, Ccl6, Cd302,
Cd74, Cdc50a, Cdh17, Cdo1, Cdv3l1, Cebpa, Cenatac, Cfap20, Churc1, Cib1, Clec4f, Clk4, Cnppd1, Col18a1, Comt, Cope, Cops4, Cox14, Cox7b, Cpb2, Cpn1, Cpt1a, Cpt2, Cstb, Ctdsp1,
Ctsf, Ctss, Cul3, Cxcl12, Cxcl9, Cyb5a, Cyp1b1, Cyp2c6, Cyp2e1, Cyp51, Cyp7a1, Ddx42, Decr1, Depp1, Dgat2, Dnase1l3, Uox, Dpyd, Dram2, Dus1l, Dusp11, Ebp, Eif4a1, Eif5, Emc2,
Emc3, Enpep, Ephx2, Erlin1, F10, F5, Fabp1, Fabp7, Fads1, Fads2, Fahd2a, Fam76a, Fcgrt, Fcna, Fdft1, Fetub, Fgf9, Flna, Fmo1, Fmo5, Ftcd, Furin, G0s2, Gck, Glul,
Glyatl2, Gpx3, Grpel1, Gstp1, Hacl1, Hadh, Hadhb, Hao2, Herpud1, Hexa, Hmga2, Hmgcr, Hmgcs1, Hnrnpm, Hp, Hprt1, Hsd17b2, HSD3B, Hspa8, Hypk, Idi1, Isca2, Itih4, Jade1, Kat2b,
Khk, Klkb1, Lage3, Lamtor1, Lamtor4, LOC100910973, LOC679725, Lrp11, Maob, Map2k5, Mat1a, Mat2b, Mbl1, Mcee, Mdh2, Mfn2, Mfsd2a, Mgat4b, Mgst1, Mpc1, Mrpl9, Mrps33, Msmo1, Mtarc1, Mtarc2,
Mtss1, Mtus1, Mvd, Mvk, Ndst2, Ndufb8, Nedd8, Nit2, Npc2, Nr1h4, Nr1i2, Nsdhl, Ntmt1, Os9, Pah, Pbld1, Pck1, Pdcd6ip, Pemt, Per1, Pfkfb1, Pigu, Pitpnb, Pkdcc, Plcg1,
Plg, Pmpca, Pnpla2, Polg2, Prdx4, Prodh2, Psmb10, Psmb3, Psmb7, Psmc2, Psme1, Rab11a, Rab29, Rbbp7, Rbis, Rbp1, Rdh11, RGD1565157, Rnd2, Rnf128, Rnls, Rpl10, Rpl12, Rpl39, Rps10,
Rps15, Rps17, Rps20, Rps3a, Rps6, RT1-Da, Sar1b, Sc5d, Scarb1, Scp2, Sdc2, Sds, Selenof, Serf2, Serpina10, Serpina11, Serpina3m, Serpina3n, Serpind1, Serping1, Sertad1, Slc10a1, Slc22a7, Slc25a25, Slc27a2,
Slc6a13, Smad5, Snrnp25, Snx5, Sorbs1, Sparc, Srd5a1, Stbd1, Stmp1, Sub1, Sult1a1, SULT1C1, Sult1e1, Sult2a1, Tagln2, Tarbp2, Tbca, Tcp1, Tfam, Tgoln2, Timm10, Tm9sf2, Tmed7, Tmem223, Tmem256,
Tmem50a, Tmem97, Tprg1l, Trak1, Tsku, Tspan12, Tst, Txndc12, Txndc15, Tyrobp, Uba2, Ube2b, Ubl3, Ufsp2, Ugdh, Ugt2b15, Ung, Upb1, Urod, Use1, Uso1, Usp18, Usp3, Vim, Vkorc1,
Vtn, Vwf, Ythdf3, Zdhhc16, Zfand6, Zfp260, Zfp36l2

Down-regulated or lower (293):
A2m, Aadat, Acaa2, Acat1, Acp2, Acsl1, Adhfe1, Adi1, Adipor2, Adss2, Agt, Ak3, Akr1a1, Akr1d1, Akr7a3, Aldh6a1, Anapc2, Ang, Apoa1, Apoa2, Arhgef19, As3mt, Atp5f1a, Atp5f1c, Atp5f1d,
Atp5mc1, Atp5mc3, Atp5mf, Atp5pb, Atp5po, Avpr1a, Banf1, Bcas2, Bckdhb, Bkgd, Bmal1, Bzw1, C1qbp, C3, C9, Ca3, Ca5a, Calm3, Canx, Carhsp1, Cavin3, Cbr4, Ccdc47, Cd14, Cd1d1,
Cdc42, Cdh1, Ces1c, CES5, Cfi, Chpt1, Cideb, Cisd1, Clp1, Clpx, Cmc1, Copb2, Cops9, Cp, Creg1, Creld2, Crot, Csrp1, Cth, Ctsc, Cxxc5, Cycs, Cyp2c11, Cyp2c22, Cyp3a18,
Cyp3a23-3a1, Cyp4f6, Ddc, Ddx6, Desi2, Dmgdh, Dpys, Ebpl, Echdc1, Echs1, Eef1b2, Eef1g, Enpp3, Ephx1, Esd, Etfb, Ethe1, Fahd1, Fam162a, Fbp1, Fbxo9, Fbxw5, Fgb, Fkbp11, Fth1,
Gabarap, Gamt, Gbe1, Gc, Gda, Gdi2, Gk, Gldc, Glod5, Gnmt, Grhpr, Gsta2, Gstm1, Gsta3, Gstt3, Hal, Havcr1, Herc4, Hibadh, Hmg20b, Hmgn1, Hnrnpk, Hrg, Hsbp1, Hspa5, Hspe1,
Icam1, Immt, Inmt, Insig2, Itih3, Kank1, Pnp, Kynu, Lamtor2, Ldha, Ldhal1, Lman1, LOC120102456, LOC685548, Lypla1, Lypla2, Mal2, Manf, Mgat3, Mgmt, Micos10, Mif, Mlycd, Mrfap1, Mrpl18,
Mrpl27, Mrps12, Mrps16, Mrps28, Mrps35, Mtch2, Ndufb11, Ndufb5, Ndufb7, Ndufs2, Ndufs7, Ndufv2, Nfe2l2, Nfib, Ninj1, Nipsnap1, Nme2, Nnt, Notch2, Npm1, Nqo1, Nrep, Nt5e, Nudt7, Orm1,
Osgin1, Otc, P4hb, Paics, Park7, Parp16, Pccb, Pdia3, Pdia4, Perp, Pgam1, Pgk1, Pgrmc1, Phlda3, Pigr, Pklr, Plpp3, Pnrc1, Pon1, Pon2, Popdc2, Ppa1, Ppp1r3c, Ppp2r1b, Prdx1,
Prodh1, Psma1, Psma4, Psma6, Psmc1, Psmd2, Psmd4, Psmg1, Pts, Pxmp2, Pyroxd2, Qki, Rab38, Rab5if, Ran, Rarres2, Rcbtb2, Rdh7, Reep6, Retsat, RGD1309362, RGD1561181, Rnase4, Rnf8, Rpl10a,
Rpl18, Rpl23, Rpl29, Rpl6, Rps11, Rps19, Rps8, Rpsa, Sars1, Sdhb, Sdhd, Sec11a, Sec11c, Sec22b, Selenbp1, Selenop, Sephs2, Serpina3c, Sert1, Shfl, Sigmar1, Slc25a20, Slc25a3, Slc34a2, Slco2b1,
Smim14, Snw1, Sod1, Sod2, Srsf11, Ssna1, Ssr2, Ssr3, Stac3, Stard10, Stmn1, Sumo3, Tacr1, Tfrc, Thada, Timm23, Tm4sf4, Tmbim6, Tmed2, Tmed9, Tmem176a, Tmem205, Tpt1, Tsc22d1, Tspan31,
Ttc13, Ttn, Tuba1b, Tubb4b, Txn1, Ubl4a, Ubqln1, Uqcrc2, Uqcrh, Vdac3, Wbp1l, Wfdc2, Xpo7, Ybx1, Zfp36l1, Zfyve21, Znrf1
